# CPC005 A375 24H-budesonide-10.0

Organism: Homo sapiens
Source: Enrichr library LINCS L1000 Chem Pert
Set type: genes differentially expressed after treatment with a drug or compound
Resource: https://clue.io/

Up-regulated or higher (47):
- ATP6V0E1 (ATPase H+ transporting V0 subunit e1)
- APOB (apolipoprotein B)
- MISP (mitotic spindle positioning)
- ACO2 (aconitase 2)
- AKT3 (AKT serine/threonine kinase 3)
- SLC25A16 (solute carrier family 25 member 16)
- CLTA (clathrin light chain A)
- HS3ST3A1 (heparan sulfate-glucosamine 3-sulfotransferase 3A1)
- DNAH3 (dynein axonemal heavy chain 3)
- AKIRIN2-AS1
- CD164 (CD164 molecule)
- PCCB (propionyl-CoA carboxylase subunit beta)
- BICD1 (BICD cargo adaptor 1)
- FBXL12 (F-box and leucine rich repeat protein 12)
- CCNB2 (cyclin B2)
- CAMK4 (calcium/calmodulin dependent protein kinase IV)
- FBXL6 (F-box and leucine rich repeat protein 6)
- RAC2 (Rac family small GTPase 2)
- CALU (calumenin)
- PPP2R5A (protein phosphatase 2 regulatory subunit B'alpha)
- HTR5A (5-hydroxytryptamine receptor 5A)
- EN1 (engrailed homeobox 1)
- ERG28 (ergosterol biosynthesis 28 homolog)
- C6orf47 (chromosome 6 open reading frame 47)
- LAP3 (leucine aminopeptidase 3)
- GCAT (glycine C-acetyltransferase)
- AMDHD2 (amidohydrolase domain containing 2)
- POP4 (POP4 ribonuclease P/MRP subunit)
- ANKRD12 (ankyrin repeat domain 12)
- BLZF1 (basic leucine zipper nuclear factor 1)
- AKR1A1 (aldo-keto reductase family 1 member A1)
- STK10 (serine/threonine kinase 10)
- ADAP1 (ArfGAP with dual PH domains 1)
- CYP2W1 (cytochrome P450 family 2 subfamily W member 1)
- ARID5B (AT-rich interaction domain 5B)
- MNAT1 (MNAT1 component of CDK activating kinase)
- FZD9 (frizzled class receptor 9)
- BAHCC1 (BAH domain and coiled-coil containing 1)
- CTF1 (cardiotrophin 1)
- TMEM267 (transmembrane protein 267)
- PCM1 (pericentriolar material 1)
- BBS4 (Bardet-Biedl syndrome 4)
- ESR1 (estrogen receptor 1)
- ADH5 (alcohol dehydrogenase 5 (class III), chi polypeptide)
- TRIM13 (tripartite motif containing 13)
- CCDC144A (coiled-coil domain containing 144A)
- FDFT1 (farnesyl-diphosphate farnesyltransferase 1)

Down-regulated or lower (58):
ABCA5 ABCA6 ABCF1 ADAM23 ADAMTS8 AKT1 ALDH7A1 ANO10 AOX1 AQP1 ATF7IP AURKA BCAN BCLAF1 BNIP3 C11orf71 CALU CBX3 CDKN2D CEP72 CHD8 CHRNA4 CLPTM1 COX7C CPA2
CST8 CTBP2 CTNNAL1 DPY19L2P2 ETHE1 F7 GJB3 GPD2 IDUA IQCH KNOP1 LAMP5 LINC00588 LMO4 MTMR2 MZF1 NPR1 NR2E3 PIGB PPP2R5D PRAF2 PTPN1 PVR RBPJ RECK
RMC1 TRAM2 WASHC3 YRDC ZFAND5 ZKSCAN4 ZXDB ZXDC
